isoconazole-7211
Homo sapiens, Harmonizome dataset CMAP Signatures of Differentially Expressed Genes for Small Molecules

Set type: small molecule perturbation
Association: gene-small molecule associations by differential expression of gene following small molecule perturbation
Measurement: gene expression by microarray

Increased expression (98):
PMAIP1, PPIL2, DNAJB9, DNALI1, HRH2, NOS1AP, ARHGAP35, WSB1, HSPA6, CRY2, B3GALT4, ZMAT4, RABEP2, EDNRB, MBL2, CYP4F8, AK2, FRMD4B, MPZL1, ARL4C, LSM14B, CYSLTR1, COMP, PNLIPRP2, VAC14,
SLC7A11, BTBD7, IFIT2, OSGIN1, IFT122, IGHA1, HFE, DTX3, DDIT3, PPP1R15A, AP4S1, TENT5C, DUSP1, C22orf46P, HTR7, ITGA4, FYN, ATP1A3, AKAP8L, PCDHGA11, NDRG2, LILRB3, SND1-IT1, HBEGF, ST8SIA3,
ZNF222, DSC3, PDE11A, ZNF286A, FZD9, U2AF2, FOS, SERHL2, EGR1, TNFAIP1, HSD17B3, ITM2C, TMPRSS2, RUNX1, ATF3, MAP3K8, JUN, CCKBR, MAFF, PARVB, SRSF5, ARID1A, ZSCAN2, TNFAIP3, CADM4,
NDN, TBX6, LILRB2, ARL4D, BAZ1B, GZMK, PI4K2A, MAP1A, COL1A1, DPYS, TEF, SLC48A1, PCGF3, TMEM212, MTRF1L, MZF1, PRKACG, CHAC1, SVEP1, NALF1, MYL11, GEM, TRIM2

Decreased expression (98):
RBL1, PIGH, SPANXC, ATAD5, ZMAT5, STXBP1, EPB41L5, CPAP, SH2B3, CHMP6, ACVR1, PRRG2, SLC26A6, TBL1XR1, REEP4, FBXO31, PARP16, C5, SLC35C1, SKA1, SLC35A5, INF2, ZNF675, RIPK4, SNAPC2,
TUBGCP5, CAMTA1, NLK, ELOVL4, NABP2, POLR1B, WDR19, RFNG, PACSIN3, BCORL1, TRAIP, PARP12, BICRA, NRGN, PTPN9, PTK6, DNAL4, GMCL1, SOAT1, ZNF813, SIK1, ZC3H12A, UNKL, DAPP1, RIC8B,
PRRG1, SGMS1, HEATR3, HLA-DRB1, DNAJB2, VPS33A, H1-3, KRT8P12, PLEKHO1, METTL25B, C10orf88, SPATA2L, GNL3LP1, CTNNBIP1, BRINP3, TEP1, NECAP2, ERCC5, R3HCC1L, MBTPS2, C1orf159, SYNJ2BP, PLEKHM2, KMT5A, PLD2,
NRBF2, ANKEF1, DSN1, FZD2, PDE12, PCSK7, ABHD10, ZNF205, BRAF, MBIP, ANXA2P3, NCAM2, BCL9, SAMHD1, ARID3A, ASB9, MTHFSD, ZNF668, ABCF3, POLH, ARHGAP11A, AR, ROM1
